BRD-K78716413_Compound 10_MCF7_6.0_h_10.0_um
Homo sapiens, Harmonizome dataset LINCS L1000 CMAP Signatures of Differentially Expressed Genes for Small Molecules

Set type: small molecule perturbation
Association: gene-small molecule associations by differential expression of gene following small molecule perturbation
Measurement: gene expression by L1000 assay

Increased expression (24):
CBS TIPARP NMU NAMPT LYN LMO3 KDM3A ANXA4 TNFRSF11B AK4 SEZ6L2 SLC67A1 CORO1A DDIT4 GRN MLF1 1060P11.3 FOXG1 PNMA2 CFB KDELR3 INSIG1 SERPINA1 PSPH

Decreased expression (18):
ACP5, ALDH1A3, ATF5, COL15A1, DCN, DPT, FABP5, FBLN1, IGFBP7, KEAP1, MMP12, NFIB, NR2F2, RXYLT1, SERPINF1, SGK1, TGFBR3, UTP14A
